Set: LJP006 MDAMB231 3H-geldanamycin-0.37
Species: Homo sapiens
Database: Enrichr library LINCS L1000 Chem Pert
Set type: genes differentially expressed after treatment with a drug or compound
Resource: https://clue.io/

Up-regulated or higher (38):
ARID5B, ATF4, BAG3, BLNK, CD24, CDH3, COBLL1, CRABP2, DDIT3, DEFB1, DNAJA1, DNAJB1, ENPP2, HERPUD1, HLA-DQA1, HOXA10, HSP90B1, HSPA1A, HSPA6, HSPH1, IGFBP5, KLHL9, MLLT11, MTSS1, NRCAM,
PEG3, RGS2, ROBO1, RUBCNL, SEMA3C, SERPINH1, SMC1A, TLE4, TPD52, TSPAN13, XBP1, XIST, ZNF423

Down-regulated or lower (39):
DDX3Y, IFITM3, YBX3, ACOT9, RPS4Y1, NOTCH2, LTF, TMEM158, RFTN1, NPY1R, MAGEA3, CST4, FABP4, LHFPL6, HOPX, MT1E, TIPARP, TM4SF1, MICAL2, ASPN, MAGEA6, SMS, CD99, PLS3, LRRC17,
PHLDA2, TFF3, CST1, IER3, ECI2, EIF1AY, KDM5D, LOC728855, E2F2, CHRDL1, HSD17B11, CDKN1C, PODXL, TACSTD2
